Anterior Cingulate Cortex And Caudate Nucleus Coexpressed Gene Module PMID17101986
Homo sapiens, Enrichr library HDSigDB Human 2021

Study: PMID:17101986
Set type: gene signatures collected for Huntington's disease research
Resource: https://www.hdinhd.org/

Genes (107):
- GSTM2 (glutathione S-transferase mu 2)
- ALDH6A1 (aldehyde dehydrogenase 6 family member A1)
- LRP4 (LDL receptor related protein 4)
- FGF2 (fibroblast growth factor 2)
- SCN2B (sodium voltage-gated channel beta subunit 2)
- PFKM (phosphofructokinase, muscle)
- PTPN11 (protein tyrosine phosphatase non-receptor type 11)
- GPR137B (G protein-coupled receptor 137B)
- RAB31 (RAB31, member RAS oncogene family)
- PTPRZ1 (protein tyrosine phosphatase receptor type Z1)
- ARHGEF11 (Rho guanine nucleotide exchange factor 11)
- LRIG1 (leucine rich repeats and immunoglobulin like domains 1)
- RHOBTB3 (Rho related BTB domain containing 3)
- KCNN3 (potassium calcium-activated channel subfamily N member 3)
- LYPD1 (LY6/PLAUR domain containing 1)
- PBXIP1 (PBX homeobox interacting protein 1)
- ITPR1 (inositol 1,4,5-trisphosphate receptor type 1)
- SPACDR (sperm acrosome developmental regulator)
- MT3 (metallothionein 3)
- GPC5 (glypican 5)
- GABRB1 (gamma-aminobutyric acid type A receptor subunit beta1)
- RIDA (reactive intermediate imine deaminase A)
- CBFB (core-binding factor subunit beta)
- AXL (AXL receptor tyrosine kinase)
- ADGRA3 (adhesion G protein-coupled receptor A3)
- NSG1 (neuronal vesicle trafficking associated 1)
- NCAN (neurocan)
- GJA1 (gap junction protein alpha 1)
- TP53BP2 (tumor protein p53 binding protein 2)
- ITPKB (inositol-trisphosphate 3-kinase B)
- ACSBG1 (acyl-CoA synthetase bubblegum family member 1)
- MARCHF6 (membrane associated ring-CH-type finger 6)
- TMT1A (thiol methyltransferase 1A)
- NTSR2 (neurotensin receptor 2)
- GLUD2 (glutamate dehydrogenase 2)
- ALDH1L1 (aldehyde dehydrogenase 1 family member L1)
- ATP1A2 (ATPase Na+/K+ transporting subunit alpha 2)
- S100A1 (S100 calcium binding protein A1)
- TNIK (TRAF2 and NCK interacting kinase)
- CDK16 (cyclin dependent kinase 16)
- QKI (QKI, KH domain containing RNA binding)
- PHGDH (phosphoglycerate dehydrogenase)
- ALDH4A1 (aldehyde dehydrogenase 4 family member A1)
- CNN3 (calponin 3)
- THBS4 (thrombospondin 4)
- ADGRG1 (adhesion G protein-coupled receptor G1)
- GSTM4 (glutathione S-transferase mu 4)
- HADHB (hydroxyacyl-CoA dehydrogenase trifunctional multienzyme complex subunit beta)
- RUSC1 (RUN and SH3 domain containing 1)
- SNTB2 (syntrophin beta 2)
- SMOX (spermine oxidase)
- ID4 (inhibitor of DNA binding 4)
- LPCAT4 (lysophosphatidylcholine acyltransferase 4)
- ICA1 (islet cell autoantigen 1)
- GCSH (glycine cleavage system protein H)
- TRIP6 (thyroid hormone receptor interactor 6)
- NR2E1 (nuclear receptor subfamily 2 group E member 1)
- CYP2J2 (cytochrome P450 family 2 subfamily J member 2)
- SCRG1 (stimulator of chondrogenesis 1)
- S100A13 (S100 calcium binding protein A13)
- PPP1R3C (protein phosphatase 1 regulatory subunit 3C)
- MLC1 (modulator of VRAC current 1)
- MYO10 (myosin X)
- RAB40C (RAB40C, member RAS oncogene family)
- GSTM1 (glutathione S-transferase mu 1)
- UBE4B (ubiquitination factor E4B)
- ALDH7A1 (aldehyde dehydrogenase 7 family member A1)
- AQP4 (aquaporin 4)
- SLC1A2 (solute carrier family 1 member 2)
- AMOT (angiomotin)
- SH3GLB1 (SH3 domain containing GRB2 like, endophilin B1)
- LRP10 (LDL receptor related protein 10)
- PHLPP1 (PH domain and leucine rich repeat protein phosphatase 1)
- GPM6B (glycoprotein M6B)
- PRKCZ (protein kinase C zeta)
- ENO2 (enolase 2)
- GSTM5 (glutathione S-transferase mu 5)
- SOX2 (SRY-box transcription factor 2)
- HTRA1 (HtrA serine peptidase 1)
- GLUL (glutamate-ammonia ligase)
- FXYD1 (FXYD domain containing ion transport regulator 1)
- TUBGCP4 (tubulin gamma complex component 4)
- SLC12A5 (solute carrier family 12 member 5)
- BMP7 (bone morphogenetic protein 7)
- GLUD1 (glutamate dehydrogenase 1)
- PDLIM5 (PDZ and LIM domain 5)
- NTRK2 (neurotrophic receptor tyrosine kinase 2)
- FBXL7 (F-box and leucine rich repeat protein 7)
- SOX9 (SRY-box transcription factor 9)
- CAMTA1 (calmodulin binding transcription activator 1)
- IQCK (IQ motif containing K)
- F3 (coagulation factor III, tissue factor)
- PGAP4 (post-GPI attachment to proteins GalNAc transferase 4)
- BBOX1 (gamma-butyrobetaine hydroxylase 1)
- RBP1 (retinol binding protein 1)
- FGFR3 (fibroblast growth factor receptor 3)
- DDR1 (discoidin domain receptor tyrosine kinase 1)
- MERTK (MER proto-oncogene, tyrosine kinase)
- YES1 (YES proto-oncogene 1, Src family tyrosine kinase)
- SNTA1 (syntrophin alpha 1)
- SPON1 (spondin 1)
- TMEM47 (transmembrane protein 47)
- NPRL2 (NPR2 like, GATOR1 complex subunit)
- PPP2R1A (protein phosphatase 2 scaffold subunit Aalpha)
- MOXD1 (monooxygenase DBH like 1)
- AHCYL1 (adenosylhomocysteinase like 1)
- ADGRL3 (adhesion G protein-coupled receptor L3)
